Set: Ciclopirox_SNU-423
Species: Homo sapiens
Database: Harmonizome dataset Tahoe Therapeutics Tahoe 100M Perturbation Atlas
Description: Ciclopirox perturbation in SNU-423 cell line (Tahoe Therapeutics)
Set type: drug perturbation
Association: gene-drug perturbation associations by differential expression of gene following drug perturbation
Measurement: gene expression by RNA-seq

Increased expression (100):
- AKAP12 (A-kinase anchoring protein 12)
- COL6A3 (collagen type VI alpha 3 chain)
- IGFBP3 (insulin like growth factor binding protein 3)
- GLIS3 (GLIS family zinc finger 3)
- GAPDH (glyceraldehyde-3-phosphate dehydrogenase)
- TRIO (trio Rho guanine nucleotide exchange factor)
- FN1 (fibronectin 1)
- TPT1 (tumor protein, translationally-controlled 1)
- PDE10A (phosphodiesterase 10A)
- ATP2B1 (ATPase plasma membrane Ca2+ transporting 1)
- ITGA2 (integrin subunit alpha 2)
- KYNU (kynureninase)
- HMGA2 (high mobility group AT-hook 2)
- CD44 (CD44 molecule (IN blood group))
- HIF1A (hypoxia inducible factor 1 subunit alpha)
- HIVEP2 (HIVEP zinc finger 2)
- VCAN (versican)
- PGK1 (phosphoglycerate kinase 1)
- AGAP1 (ArfGAP with GTPase domain, ankyrin repeat and PH domain 1)
- SOD2 (superoxide dismutase 2)
- FNDC3B (fibronectin type III domain containing 3B)
- SFTPA2 (surfactant protein A2)
- HDAC9 (histone deacetylase 9)
- EXT1 (exostosin glycosyltransferase 1)
- GPC6 (glypican 6)
- ZSWIM6 (zinc finger SWIM-type containing 6)
- ZBTB38 (zinc finger and BTB domain containing 38)
- PITPNC1 (phosphatidylinositol transfer protein cytoplasmic 1)
- PLOD2 (procollagen-lysine,2-oxoglutarate 5-dioxygenase 2)
- BICC1 (BicC family RNA binding protein 1)
- NDRG1 (N-myc downstream regulated 1)
- COL5A1 (collagen type V alpha 1 chain)
- INHBA (inhibin subunit beta A)
- IQCJ-SCHIP1 (IQCJ-SCHIP1 readthrough)
- STC1 (stanniocalcin 1)
- TANC2 (tetratricopeptide repeat, ankyrin repeat and coiled-coil containing 2)
- NHS (NHS actin remodeling regulator)
- UGCG (UDP-glucose ceramide glucosyltransferase)
- TENT5A (terminal nucleotidyltransferase 5A)
- NR3C1 (nuclear receptor subfamily 3 group C member 1)
- HERC4 (HECT and RLD domain containing E3 ubiquitin protein ligase 4)
- ASPH (aspartate beta-hydroxylase)
- EPAS1 (endothelial PAS domain protein 1)
- TFPI (tissue factor pathway inhibitor)
- LDHA (lactate dehydrogenase A)
- ELL2 (elongation factor for RNA polymerase II 2)
- ATXN1 (ataxin 1)
- SIPA1L1 (signal induced proliferation associated 1 like 1)
- MAGI2 (membrane associated guanylate kinase, WW and PDZ domain containing 2)
- ABCA1 (ATP binding cassette subfamily A member 1)
- SEPTIN9 (septin 9)
- LOX (lysyl oxidase)
- MACF1 (microtubule actin crosslinking factor 1)
- SDK1 (sidekick cell adhesion molecule 1)
- RND3 (Rho family GTPase 3)
- LAMC1 (laminin subunit gamma 1)
- SMURF2 (SMAD specific E3 ubiquitin protein ligase 2)
- ETS1 (ETS proto-oncogene 1, transcription factor)
- IMMP2L (inner mitochondrial membrane peptidase subunit 2)
- DCBLD2 (discoidin, CUB and LCCL domain containing 2)
- IGFN1 (immunoglobulin like and fibronectin type III domain containing 1)
- KAT6B (lysine acetyltransferase 6B)
- NAV1 (neuron navigator 1)
- HLA-A (major histocompatibility complex, class I, A)
- INTS6 (integrator complex subunit 6)
- NAP1L1 (nucleosome assembly protein 1 like 1)
- DST (dystonin)
- SMYD3 (SET and MYND domain containing 3)
- RPL11 (ribosomal protein L11)
- PPARD (peroxisome proliferator activated receptor delta)
- EGFR (epidermal growth factor receptor)
- EHBP1 (EH domain binding protein 1)
- KCNMA1 (potassium calcium-activated channel subfamily M alpha 1)
- WSB1 (WD repeat and SOCS box containing 1)
- JMJD1C (jumonji domain containing 1C)
- ABTB3 (ankyrin repeat and BTB domain containing 3)
- AGTPBP1 (ATP/GTP binding carboxypeptidase 1)
- BCAR3 (BCAR3 adaptor protein, NSP family member)
- MSN (moesin)
- PICALM (phosphatidylinositol binding clathrin assembly protein)
- RPL7A (ribosomal protein L7a)
- TBC1D8 (TBC1 domain family member 8)
- RPS21 (ribosomal protein S21)
- FBXL7 (F-box and leucine rich repeat protein 7)
- GFPT2 (glutamine--fructose-6-phosphate transaminase 2)
- JARID2 (jumonji and AT-rich interaction domain containing 2)
- IRAK2 (interleukin 1 receptor associated kinase 2)
- PTK2 (protein tyrosine kinase 2)
- HILPDA (hypoxia inducible lipid droplet associated)
- TNS3 (tensin 3)
- PTPN12 (protein tyrosine phosphatase non-receptor type 12)
- CD59 (CD59 molecule (CD59 blood group))
- B2M (beta-2-microglobulin)
- PPFIBP1 (PPFIB scaffold protein 1)
- UBASH3B (ubiquitin associated and SH3 domain containing B)
- GNB1 (G protein subunit beta 1)
- FRMD4A (FERM domain containing 4A)
- USP9X (ubiquitin specific peptidase 9 X-linked)
- UBE2H (ubiquitin conjugating enzyme E2 H)
- SFRP1 (secreted frizzled related protein 1)

Decreased expression (100):
HSP90AB1, VIM, EEF2, HSP90B1, TMSB10, UBC, PCBP2, RPS27A, SPARC, PTMA, TOP2A, ENO1, NPM1, FTH1, CANX, TPM4, AHNAK, STAT1, RTN4, ARL6IP1, P4HB, THBS1, MX1, CENPF, HSPA5,
POLR2A, ARRDC3, P4HA1, APP, MXI1, ARF4, RPS3, POTEF, TPM1, FLNA, ITGB1, TXNRD1, NAV2, ZMYND8, PDIA3, RPLP1, MYL6, ZNF292, MATR3, CALU, SCD, SAMHD1, PKM, ANXA2, HMGB2,
CKAP5, JUN, ANLN, TPX2, ICAM1, CKAP2, OAS3, C3, PARP14, YBX1, COL1A1, IFIT2, EGR1, KIF4A, EIF4A1, RBPJ, IFIH1, PDIA6, SF3B2, KDM3A, FOSL1, RPL35A, DDIT4, RHOA, SQSTM1,
EEF1G, GARS1, SDC4, PRKD3, ZNFX1, GBP1, LCORL, HSPD1, GPRC5A, GAS2L3, IFIT3, NT5C2, CALM2, HSPA9, TM9SF3, SLC38A1, LOC102724023, SPDYA, HLA-E, AP3B1, GOLGA4, TKT, NCOA7, APLP2, TMEM41B
